Organism: Homo sapiens
Source: Enrichr library LINCS L1000 Chem Pert
Set type: genes differentially expressed after treatment with a drug or compound
Resource: https://clue.io/

Up-regulated or higher (53):
AJAP1, ALDOB, AMT, AMZ2, ANKRD12, APOA1, ATG4B, BCL10, CALM1, CANT1, CCL5, CCR9, CD81, CDHR1, CDX1, CEP97, CIB2, CLEC16A, CLN3, DCLK1, DDX56, DICER1, DNAJC4, DTL, EHMT1,
EP300, ERG, ERGIC3, ERLIN1, FH, FOXC2, GTF2E2, HNF4G, HSP90B1, HSPH1, KLHL21, LYRM1, MAGEB2, MELK, MISP, NMT1, NREP, NUP62, PHGDH, PRB1, PTK2B, SMC1A, SYNGR3, TMEM258, TMEM97,
TRPM3, WDR26, ZNF586

Down-regulated or lower (36):
ARID4B, MTMR7, RBCK1, ANKHD1, CCP110, P2RY2, HLA-DRA, KIAA0509, CPOX, MAPKBP1, RTN3, ZNF148, NCR3, COPS8, DTX2, ATP2A3, SPAG7, CDKN2A, PIP4K2A, MEIS3P1, ZNF84, EDEM1, IFT74, MAP2K2, CTSE,
ALDH7A1, ENPP1, ZNRF4, SLF2, GATA3, IDH3A, YRDC, REEP4, NBR1, CDC14B, ATP2B1

Set: CPC009 VCAP 6H-BRD-K89224880-10.0
